# CPC020 A375 6H-BRD-A93393712-10.0

Organism: Homo sapiens
Source: Enrichr library LINCS L1000 Chem Pert
Set type: genes differentially expressed after treatment with a drug or compound
Resource: https://clue.io/

Up-regulated or higher (108):
ABHD2, ABR, ACTG1, AKAP8L, AKAP9, AMACR, AOX1, APAF1, APEH, APOE, AQP1, ARHGEF3, ATP11A, ATP1A1, AURKA, BBX, BSPRY, C11orf71, CACNG5, CASP6, CCDC59, CCL25, CCND1, CCR9, CD84,
CDC45, CHMP4A, CIB2, CLEC16A, CNMD, CNOT3, CNOT8, CTF1, DCUN1D4, DICER1, DNAI2, DSG2, ERG, ESR1, EZH1, EZH2, FBXL12, FOXC2, FOXM1, FOXRED2, GATA3, GBE1, GOLGB1, GPR22, H4C4,
HAUS5, HEMK1, HLF, HLTF, HNF4G, HOMER2, HRC, HSD17B11, HSP90B1, HSPB1, HSPH1, HTR5A, HYMAI, ICOS, IFI44L, IGHM, IGSF9B, IL17RC, ITGB3BP, JPT2, KIF5C, KIRREL1, KNL1, LAP3, MELK,
MNAT1, MPC2, NABP1, NOSIP, NPM1, NREP, P4HA2, PHGDH, PMAIP1, PPP2R2D, PRCP, PSIP1, PTK2B, PYY, RAD50, REEP5, REG1CP, RFC2, RFX5, RHOV, SLC25A13, SMNDC1, SYK, SYNGR3, SYTL2,
TCERG1, TCF12, TGOLN2, UBE2C, VWA7, XYLB, YJU2, ZNF586

Down-regulated or lower (56):
H2AC8, DSP, GAB2, DNAJB1, RAB11FIP2, PLSCR1, LSR, CPSF7, GUCA2B, FOXK2, LHCGR, BAD, STAT5B, RPN1, PSME2, ARHGEF40, CLDN9, ASMT, MFSD1, DEGS1, LYRM1, EVA1B, HROB, HLA-DMA, BTD,
ADCY9, LINC01565, HLA-DRA, GMIP, ARHGEF10, CARMIL1, DCAF16, PLPP3, COX7A2L, CSTF1, PGAP4, POP4, GP2, ATXN7L1, CNOT4, SKP1, OXCT1, EGFR, AKTIP, BHLHE40, GFI1B, JMJD6, ASB1, ELK4, DAXX,
H2BC8, DAG1, EBP, ZC2HC1C, MYL9, MAPKAPK2
